Organism: Homo sapiens
Source: Harmonizome dataset Tahoe Therapeutics Tahoe 100M Perturbation Atlas
Set type: drug perturbation
Association: gene-drug perturbation associations by differential expression of gene following drug perturbation
Measurement: gene expression by RNA-seq

Increased expression (100):
- HSPA5 (heat shock protein family A (Hsp70) member 5)
- LDHA (lactate dehydrogenase A)
- RPL3 (ribosomal protein L3)
- MDM2 (MDM2 proto-oncogene)
- GOLGA4 (golgin A4)
- KRT18 (keratin 18)
- TNFRSF10B (TNF receptor superfamily member 10b)
- VEGFA (vascular endothelial growth factor A)
- EEF2 (eukaryotic translation elongation factor 2)
- HSP90AB1 (heat shock protein 90 alpha family class B member 1)
- FAM13A (family with sequence similarity 13 member A)
- ZFAND3 (zinc finger AN1-type containing 3)
- FAT1 (FAT atypical cadherin 1)
- GFPT1 (glutamine--fructose-6-phosphate transaminase 1)
- CANX (calnexin)
- HDLBP (high density lipoprotein binding protein)
- ANKRD11 (ankyrin repeat domain 11)
- HSP90B1 (heat shock protein 90 beta family member 1)
- NDRG1 (N-myc downstream regulated 1)
- DSPP (dentin sialophosphoprotein)
- MED13L (mediator complex subunit 13L)
- RBM39 (RNA binding motif protein 39)
- DSCAM (DS cell adhesion molecule)
- GPRC5A (G protein-coupled receptor class C group 5 member A)
- HNRNPA1 (heterogeneous nuclear ribonucleoprotein A1)
- PABPC1 (poly(A) binding protein cytoplasmic 1)
- MYH9 (myosin heavy chain 9)
- EREG (epiregulin)
- KDM3A (lysine demethylase 3A)
- RNF43 (ring finger protein 43)
- HSPA9 (heat shock protein family A (Hsp70) member 9)
- SEL1L (SEL1L adaptor subunit of SYVN1 ubiquitin ligase)
- FBXW7 (F-box and WD repeat domain containing 7)
- CALR (calreticulin)
- FLNB (filamin B)
- FTH1 (ferritin heavy chain 1)
- P4HA1 (prolyl 4-hydroxylase subunit alpha 1)
- PPP2R2A (protein phosphatase 2 regulatory subunit Balpha)
- OGA (O-GlcNAcase)
- RNF145 (ring finger protein 145)
- COG5 (component of oligomeric golgi complex 5)
- DDIT4 (DNA damage inducible transcript 4)
- BTBD9 (BTB domain containing 9)
- PTEN (phosphatase and tensin homolog)
- BIRC6 (baculoviral IAP repeat containing 6)
- AGAP1 (ArfGAP with GTPase domain, ankyrin repeat and PH domain 1)
- ARFGEF2 (ARF guanine nucleotide exchange factor 2)
- WAC (WW domain containing adaptor with coiled-coil)
- SLC7A11 (solute carrier family 7 member 11)
- RAB1A (RAB1A, member RAS oncogene family)
- CSDE1 (cold shock domain containing E1)
- PDIA4 (protein disulfide isomerase family A member 4)
- ESYT2 (extended synaptotagmin 2)
- H1-0 (H1.0 linker histone)
- PRSS3 (serine protease 3)
- ITGA6 (integrin subunit alpha 6)
- DNM2 (dynamin 2)
- RBPJ (recombination signal binding protein for immunoglobulin kappa J region)
- ERO1A (endoplasmic reticulum oxidoreductase 1 alpha)
- KRT8 (keratin 8)
- PLEC (plectin)
- YME1L1 (YME1 like 1 ATPase)
- YTHDC1 (YTH N6-methyladenosine RNA binding protein C1)
- SETD5 (SET domain containing 5)
- RREB1 (ras responsive element binding protein 1)
- MBNL2 (muscleblind like splicing regulator 2)
- NEBL (nebulette)
- KIF5B (kinesin family member 5B)
- LMO7 (LIM domain 7)
- UBA6 (ubiquitin like modifier activating enzyme 6)
- DERA (deoxyribose-phosphate aldolase)
- GARS1 (glycyl-tRNA synthetase 1)
- ESRP1 (epithelial splicing regulatory protein 1)
- SRRM2 (serine/arginine repetitive matrix 2)
- TPM3 (tropomyosin 3)
- ACBD3 (acyl-CoA binding domain containing 3)
- DHX15 (DEAH-box helicase 15)
- TAF15 (TATA-box binding protein associated factor 15)
- KDM6A (lysine demethylase 6A)
- FNDC3B (fibronectin type III domain containing 3B)
- CNOT1 (CCR4-NOT transcription complex subunit 1)
- STRN3 (striatin 3)
- EIF4G2 (eukaryotic translation initiation factor 4 gamma 2)
- ZNF292 (zinc finger protein 292)
- CTNND1 (catenin delta 1)
- TM9SF3 (transmembrane 9 superfamily member 3)
- SLC35A3 (solute carrier family 35 member A3)
- PIGR (polymeric immunoglobulin receptor)
- USP3 (ubiquitin specific peptidase 3)
- CCNY (cyclin Y)
- MON2 (MON2 regulator of endosome-to-Golgi trafficking)
- APP (amyloid beta precursor protein)
- MARCHF6 (membrane associated ring-CH-type finger 6)
- TMSB4X (thymosin beta 4 X-linked)
- KDM7A (lysine demethylase 7A)
- AFDN (afadin, adherens junction formation factor)
- TXNIP (thioredoxin interacting protein)
- MACF1 (microtubule actin crosslinking factor 1)
- NPM1 (nucleophosmin 1)
- CARS1 (cysteinyl-tRNA synthetase 1)

Decreased expression (100):
TMSB10, NPSR1, GAPDH, PTMA, NALF1, CD55, MYO1E, ACTG1, VCL, LOC102724023, ALCAM, GREB1L, LAMA4, MT2A, HSP90AA1, MUC5AC, PTPRK, RPS6, PITPNC1, ANTXR2, SLC35F3, RPLP1, EGFR, GRIN2B, FHIT,
IMMP2L, RPS19, RPS8, SLCO1B3-SLCO1B7, PTPRB, RPL35A, ATP1B1, CADPS, POF1B, PRG2, CLOCK, PDE4D, RNF217, MBNL1, RPL9, RPL36, IER3, SLC12A2, EGR1, DIAPH3, RPL34, RAD51B, HMGA1, EHBP1, POTEF,
SOX4, RPS29, ROCK2, S100A10, B4GALNT3, PPDPF, RPL32, HMGB1, MAML2, MT1X, SVIL, MARCHF3, ITPR2, PHLDB2, ONECUT3, RPLP2, MT1E, SCD, RPL31, DIAPH2, PPP3CA, SOX9, DCBLD2, FTL, F3,
LSAMP, RPL37A, EXOC4, SCLT1, RPL28, PSD3, PDLIM5, INTS6, PCDH9, SH3D19, ZBTB20, RIN2, NRN1, NBEAL1, TUBA1B, LOC112694756, PFN1, CATSPERB, CENPE, RABGAP1L, OGDH, RPL35, EMP1, ZFP36L2, SERPINB1

Gene set: Arbutin_LS 180
Arbutin perturbation in LS 180 cell line (Tahoe Therapeutics)
